BRD-K92817986_bjm-csc-19 BRD-K92817986_PC3_24.0_h_10.0_um
Homo sapiens, Harmonizome dataset LINCS L1000 CMAP Signatures of Differentially Expressed Genes for Small Molecules

Set type: small molecule perturbation
Association: gene-small molecule associations by differential expression of gene following small molecule perturbation
Measurement: gene expression by L1000 assay

Increased expression (32):
AARS1, ARHGEF2, ARL4A, ASNS, CCL4, CCPG1, CDKN1A, CHIC2, DDIT4, GADD45A, HMOX1, IFI16, IFRD1, IL1B, ITM2A, KLF5, MTHFD2, NCOA3, PCK2, PHGDH, PSAT1, RAPGEF2, SIK1, SLC3A2, SLC7A11,
SLC7A5, TRIB3, TUFT1, TXNIP, WARS1, XPOT, ZSCAN18

Decreased expression (41):
FEN1, GINS2, CENPE, CDC45, MCM4, MCM10, NR2F2, MMP11, OAT, CDC7, LMO2, FPGS, NKX3-1, LMNB1, PRC1, KIF20A, SPARC, MCM2, MCM6, GATM, INSIG1, TMEM158, RAI14, RFC2, DTL,
HOXA10, TK1, PCLAF, H2AX, CDC25A, HSPA1A, ZW10, CBR3, NCAPH, MCM5, SERHL2, POLE2, DLGAP5, 1060P11.3, NREP, CRYBG1
